Perturbed factor: NMI (DataSet_03_199)
Organism: Homo sapiens
Source: KnockTF
Method: differential expression after knockdown or knockout of a transcription factor or cofactor; direction is not given

Most changed genes, in the source's order (500):
NMI AGR3 NCEH1 IFI44L PRTFDC1 NELL2 BLNK KIF18A MBOAT1 SNX16 CA2 TAF1A MINPP1 FGF13 CLIC3 RLN2 PSENEN AKR1C3 SCUBE2 ZBTB25 RFWD3 CPB1 OIP5 APOD COLEC11
CYP11B2 ARRDC3 CDCA7L HSPBAP1 KLHL2 ANKRD2 GBP3 REM1 ABCA12 ARMCX2 SAMD9 SLC25A33 EFCAB7 GTF2E2 TMEM45A C21orf91 F8 ALX3 RBBP5 MUCL1 FLRT3 HTR3C TLE2 IFI44 HACE1
GPR137C ITIH1 PIGT C19orf33 ERC2 MIR34A ADCY8 SPA17 ASCL1 CHIC2 PCK2 TFF3 PCDHA10 LOC100129917 NCAPH MYOG TIGD2 SHPRH MTFMT CHST8 KCNA6 CMPK2 KLHL28 FICD CDC23
TMEM69 SYBU CEP76 ITGA5 CENPQ BST2 C17orf67 SLC38A5 MAL SLC39A10 PPY XRCC3 UBE2E2 NANOS2 CD2 ZC3HC1 GAB2 BTBD16 PPIL4 SCGB3A2 BPGM RNF186 CPN1 NPM2 DENND2B
PLA2G15 CTSG SLC4A3 MYL1 HAAO PDIK1L ANKRA2 BEX4 TBX20 ZNF273 OR1A1 OR52D1 ZNF23 TMEM151A H2BC4 HOXC6 NCAPD3 CAV1 SDHAF4 KHDC1 H4C8 SERTAD3 MIX23 WDR47 DNAJB14
CPXM1 RPH3A PTCD2 CD70 PDGFRB CENPE GCK DUSP28 MTPN WDHD1 SLC12A5 UCA1 ZNF211 NFKBIZ ZIC2 MEIS2 SNPH GK2 OR14J1 CTF1 ZKSCAN4 FLNA PLPP4 CST5 FNBP1L
SGO2 ZNF26 IGF1R IPO11 TMPRSS4 FAM194C ARMCX1 PHGR1 SLC7A11 PHOX2A CACNA2D2 IL2RG EPDR1 BEX5 CHAC1 ZNF436 TAF5 HMCN1 RPP25 ZNF184 SLF1 ID2 EID2B TCHH RGL1
HSDL1 ZNF227 MARCKS HBD MIR4313 SAXO6 CCDC125 UFSP2 C17orf100 ID1 SCN4A LHFPL4 LYPD5 SNORA72 UAP1 CPOX MIR1-1HG SIL1 MAT2A LIG4 MRGPRX4 LOC100289473 GPR31 DRAM1 ORM1
TRIM23 PHOSPHO2 TTK SLC7A5 MICB STPG3 CRISP3 IFIT3 PMFBP1 H3C2 DLST RAC2 ABHD14B TMEM184B INSIG2 ST20-AS1 CRIM1 OSCP1 SLC9A6 HHATL KBTBD3 FOXA1 PDE6G CLTCL1 FOXJ1
H2BW2 FRAT1 WDR64 CYP2S1 TEC DCAF17 ISM2 DLL4 PDE6A LYSMD1 PMAIP1 DENND1C DEPDC1B C2CD4C NR1D2 ZNF253 HACL1 CFAP276 SRL TNFSF9 PNPLA5 C14orf132 CEP57 PKDREJ NR5A1
TRPV5 RSPH1 TIPARP PLAC1 CCL4 LOC400548 ASGR2 FOXC2 FAM76B ALOX5AP PKIB N4BP2 PNRC2 TICAM1 VSTM2L RAB23 ADAM2 CCDC126 SPEM1 TAL2 TDRG1 LRRC3 CHST5 RERG GRAMD1C
PTPRCAP HOXC12 IFT88 ZNF776 PRR12 FBXO33 CHCHD10 GZMM SOCS5 GALNT8 ZNF302 SLC22A12 AGBL1 ATAD3C CA7 NECAB1 TGFB1 HRC IGFL2 RSPH6A SUCNR1 C5orf34 SCAMP1 CPNE2 CALCR
CHIA CRIP1 CALHM1 ZNF565 CCNE2 FAM114A2 MAP3K15 BRAF KCNS3 UBE2QL1 LCOR CDR2L HCG22 LCK CLGN HDAC3 LENEP KANK4 ZSCAN16 ROBO3 ASCL3 H2AC17 CTBS TSKU CFAP263
RPL13AP17 SYNGAP1 CTSW MEIG1 SACS CNRIP1 SOD2 YAP1 PSORS1C3 KLHDC9 SLC16A9 SLC25A40 GNAO1-AS1 HCRT SAMTOR SLC3A2 ALDH1A2 GARS1 ENPP5 ZSCAN12P1 UGDH GPC4 SCOC CBS CYS1
MGAT4A SLC67A2 NIPBL AMN1 NKX3-2 CFL2 PCGF3 ZBTB34 SHROOM2 PRSS36 MEPE RPUSD4 SUDS3 NEK2 CHRNA6 PHGDH YPEL3 TREM1 C1QA DQX1 FSD2 AFM C1orf162 IFI27 IFNA17
SLC22A1 SMC2 EMX1 HK3 ZNF136 TAS1R2 GATA6 CHSY1 EPHA4 G2E3 FAM162B GAS2L3 CAB39L VAX2 DMBT1 IFI6 LRRC36 INMT TFAP2D BRMS1L GIMAP2 DBR1 RASAL3 DLGAP3 CCL22
C20orf141 PRL LAD1 ATP4A CD8A GRB14 GPNMB PSMB8 NECAP1 CDH18 CCDC17 MAP3K12 BBS12 RAVER1 LOC389765 TAS2R1 SOX15 CCDC78 ELANE TSPY1 PSAT1 LGI2 EGF SNORA21 VAMP4
CLEC1A METTL4 NT5C2 FPR3 SPICE1 OR2C1 FGR PLLP RNFT1 FAM3D IFT52 PLRG1 TMEM102 AQP5 RTP4 RNF138 LHX5 CHST4 LCT ITFG2 ASS1 ADGRF4 TXNDC16 TFPI2 LIN28A
CYP2F1 MFSD8 BIK UGT2B15 SLC9A7 CYB5R4 ZFP92 DKK4 MRPL44 USH1G SMCP BRME1 RND1 MSH4 FAM114A1 APCDD1 GDF3 INTS4P1 HMX1 RNF122 FERMT3 ETNK1 CKB RTP3 GYPC
PANK4 C1orf50 HOXA5 ACADSB CCIN SULT1B1 HINFP DFFB FNDC4 AIF1 PLA2G4F RTBDN TOPORS RB1CC1 STAG3L4 CRX EMILIN3 CCNB3 PLPP7 VCX2 PPIC OR8B8 TBX15 ZNF780A TMEM59L
